CRCGN014_HEPG2_3H:J07
Homo sapiens, Harmonizome dataset Carcinogenome Chemical Perturbation Carcinogenicity Signatures

s,s'-1,4-dioxane-2,3-diyl o,o,o',o'-tetraethyl diphosphorodithioate 21.47 um perturbation at 3 h in HEPG2 (Carcinogenome)

Set type: small molecule perturbation
Association: gene-small molecule perturbation associations by differential expression of gene following small molecule perturbation
Measurement: gene expression by L1000 assay

Increased expression (27):
HSPA1A ABCC5 ANO1 PPARG NUDT9 BAG3 SNAP25 MYLK TXNRD1 NOTCH1 CXCL2 STIMATE DNAJB1 CSK P4HTM HSPA1B DDIT4 COPS7A ZFP36 KIF20A GATA2 MAP7 MCUR1 FCHO1 CHN1
MPC2 ABHD4

Decreased expression (16):
CD320, DNM1L, CCNB2, CASP7, PPP2R5E, PCNA, MRPS2, TLR4, NGRN, ZNF586, PLEKHJ1, EIF5, AZGP1, PDZD2, TNF, YJU2
